Organism: Mus musculus
Source: LncRNA2Target, expression changes after lncRNA knockdown or overexpression

Genes that go up (67):
Rgl1, Pepd, Polq, Mkks, Isl2, Ubfd1, Bbs2, 1700066D14Rik, Rmnd5a, Bcl3, Hspa1b, Odad3, Adat1, Entpd5, Hsph1, Mypop, Lyz1, Nutf2, Thap1, Madd, Sash3, Mapda, Phf23, Il1rn, Spsb4,
Pamr1, Fam174c, Mettl3, Entpd7, Eef1d, Creld2, Nr1h3, Tufm, Srsf10, Snx27, Trib2, Ssh2, Brat1, Stk16, Zmat1, Serpina3g, 1600012H06Rik, Slc25a38, Sobp, Fbxw8, Ank1, Ncbp2as2, Spic, Pgm2l1, Cdx1,
Mogs, Bcl11a, Cpeb2, Jph1, Pantr1, Ccdc134, Thap11, Gm8579, Oxa1l, Aars2, Stbd1, Mas1, Jmjd6, Zbtb40, Tbc1d12, Egr2, Or4c116

Genes that go down (32):
Tesk2, Tmem254, Bcap29, Miip, Alkbh3, Pgrmc1, Ctps2, 9430038I01Rik, Usp12, Slc27a1, Haus1, Spart, Ssr3, Ppm1a, Nphp1, Mpv17l, Cbr3, Blvra, Ttf2, Fuom, Mrpl18, Dmac2l, Jmjd7, Catsperz, Klhdc9,
Trim27, Mpc1, Haghl, Sdr39u1, Ofd1, Ttc39a, Gstz1

Experiment: linc1557 experiment 140
